Tsss sporulation mid internal contain, PMC5685637 (Table3)
Homo sapiens, Enrichr library Table Mining of CRISPR Studies

Study: PMC5685637
Set type: hits from tables of published CRISPR screens

Genes (16):
NUFIP2, SAD1, IMP2, SUPT5H, FMO1, RPTOR, MOGS, CD226, MORF4, MDN1, HES1, DNAJC21, FAM120B, KIP1, TAT1, DRS1
